Organism: Homo sapiens
Source: KEA3, L1000FWD kinase drug targets library
Content: genes that change under drugs that target the kinase (L1000)

Genes (485):
BAD, SEC63, GPI, UGCG, SPINK2, ITGA8, SATB2, CLTB, PHGDH, TLR4, MARCKSL1, SLC5A6, SRI, CD40, ZMYM2, ADRB2, DKK3, AUTS2, HDLBP, RPP40, SOX4, SELENBP1, SGK1, TPSB2, FABP7,
PNP, ACTN2, KRT6B, CADM1, TMEM70, SLC38A1, TCF4, ACTG2, EYA1, GPC3, TRDV3, CD93, NCAPD2, GDF15, PPP1R15A, IFIT1, SDC2, RTN2, NTS, CXCL12, LIMS2, RARRES1, TMEM208, CHI3L1, TOP2A,
CD36, TMEM47, GPNMB, EFR3A, TUBB2B, EMP3, E2F2, EREG, HEXIM1, ISG15, SPRY2, OBSL1, SPOCK1, SMURF2, DUSP5, HSPG2, MTA1, IGFBP5, PIK3C2B, MDK, RPS11, TNS3, EGR2, RCAN2, MBNL2,
RGS2, FIS1, PLP1, RGS1, SLC1A4, IER2, ALB, HMGN4, SFRP1, KCNMB1, PLCB1, PGAM1, ATP8B4, NUP85, H2BC8, LIF, SMAD1, OSBPL10, MEIS2, NRG1, MBNL1, HBB, DOCK10, SLC26A3, SERINC3,
APOD, MYL9, CDC42, MYBL2, TCN1, GBP2, PRKCD, ELOC, TFPI2, PIR, CRYZ, NUPR1, STS, CLCA1, PHLDA2, ENO2, LPXN, SELENOT, FBLN1, TMEM9B, VCL, RHOB, PRSS23, SORBS1, SLC7A7,
FARP1, LRRFIP1, PAEP, KRT14, LAMA4, PTGER4, C1RL, RANBP2, AARS1, GPRC5B, MCUR1, PAK6, APOA1, CYB5A, NET1, OSR2, CTBP2, CFI, ACTB, TFAP2A, EPHA2, NDRG1, POLR1D, LAMB3, ACTN1,
S100A2, SLCO3A1, LEF1, ALDH1A1, CLGN, DMTF1, PLAU, PSMF1, MTSS1, RET, ERAP2, PIP5K1B, EAPP, MYL1, LARP1, PTGIS, SPON2, SLC16A7, PLSCR3, PYCR1, CALB1, PLPP3, TPP1, DSG1, CYP26B1,
MACF1, FOXO1, KDM3A, TRD, B4GALT1, MAB21L2, OS9, ENC1, ZNF318, HSPA6, CTSC, RNF144A, MAPK13, COG7, RAB13, IGF1R, BGN, ID3, ALDOC, ADAM28, GPX2, BRD4, KAT6A, CCDC68, TSPAN1,
SLC27A3, APOH, PAH, GPM6B, ACSL1, EGF, CNPY3, MCAM, AHSG, LYPLA1, SLC2A3, XBP1, CSGALNACT1, YRDC, ITGA5, PLIN2, PCP4, WEE1, CXCL10, AREG, KLF2, DUSP6, PSMC2, SLC47A1, LRIG1,
ADAMTS5, TRIM2, ATP5F1C, CST6, QPCT, A2M, SH3BP5, PDZRN3, CEBPD, KDSR, UFM1, TTN, CDKN1C, HSPA14, FUCA1, SYBU, GARS1, PRAME, S100A7, GREM1, CYTH1, NR4A2, CD44, PLXNB2, CRISPLD2,
PLPP2, PRR15L, CHGB, SOX9, DUSP4, MB, CPM, MN1, DDIT4, GPC1, SC5D, HSPA2, ZNF593, ADAT1, SKAP2, KAZN, CRISP3, TPM4, CSRP1, KLF4, PHF20, PSD3, ADCY7, REEP5, HS2ST1,
GLRX, ELOVL5, CALD1, GPR183, ANXA2, G0S2, MYLK, TMEM50B, CERS6, DPYSL3, SFN, HBEGF, DUSP2, SEPHS1, CA1, LMO3, PPP1R3C, PTGDS, PSMB8, PLAUR, GLUL, CXCL13, SLC6A8, CEACAM6, FERMT1,
NAV2, MANSC1, TGOLN2, MYH11, CDC42EP3, PLAGL1, AEBP1, WFDC1, NOP16, CLDN5, SCARB1, PLAAT3, DCN, MYH10, CD79A, RCN1, SH3GLB2, SEMA5A, CACNA2D2, ECM1, CFD, PPIF, C1R, RHOBTB3, APLP2,
IPO9, PKIA, WDR7, NRN1, EIF4B, EEF1E1, MDFIC, MGP, TSPAN4, TLE1, MRPS2, BAMBI, MMP12, PLS3, IGFBP3, ADCY1, EPS8, ALOX5, FZD5, PRUNE2, MCL1, MXRA5, KRT6A, VWF, CLIC3,
ACTA2, NOTCH3, CDC20, NTRK2, IL1B, CCND2, LPAR2, NEDD9, COL9A3, HOXA10, TNNT1, IER3, PTER, EFNA1, VEGFA, SLC7A8, FOSL1, CD47, PTGER3, H1-0, RRAGD, TOP1, MMP7, RCN2, PEG10,
ACKR3, OAT, ID1, NID1, CXCL8, SCYL3, COL3A1, KNG1, LARP4B, CRLF1, SNAP25, STON1, KRT19, TRAF5, DSP, CAPG, POSTN, PENK, IGFBP6, SPP1, FGFR2, LAMC1, ARG2, TNS1, SEMA3C,
MIR22HG, ENAH, SPARC, BCR, FCGBP, ID4, HSD17B6, MOK, HMGA2, HOPX, CYP4F3, BCL6, FOXO3, ZYX, ANGPT2, WDTC1, ITM2A, DLK1, SLC2A5, TNFRSF12A, FILIP1L, S100A12, LMOD1, TPSAB1, SIK1,
TNNC2, KLF9, CD24, ADAMDEC1, CCK, CNN1, ELK3, YY1AP1, HMGCS1, PSMD12, IGL, EFS, KRT23, DCBLD2, FBXL12, H3-3B, ARID5B, BICD2, PRKACB, FEZ1, SRGN, SEC62, PCK2, CIAO2B, APOA2,
MUC1, TSPAN3, PMP22, TNC, CCND1, S100P, ADM, KRR1, PBX1, IPO7, TGFB1I1, PLXND1, PDLIM5, TMSB15A, GALE, KLF7, MS4A1, CLDN7, PODXL, SCG5, PHLDA1, TPM1, ASRGL1, MT1M, TGFBR3,
DERL1, GRB2, EPAS1, DCK, GUCY1B1, CPE, RPS6KA2, RBPMS, IL1R1, PRRC2C

Set: FLT1.FLT4.KDR.KIT.PDGFRA.PDGFRB CPC006 HA1E 24H:BRD-K53414658-001-01-7:10
